Organism: Mus musculus
Source: Enrichr library HDSigDB Mouse 2021
Set type: gene signatures collected for Huntington's disease research
Resource: https://www.hdinhd.org/

Genes (770):
Ackr3, Stmn4, Ednrb, Cdh11, Grin3b, Msh5, Slitrk5, Ccdc57, Fbln7, Aurkc, Plekhg1, Setd7, Pfkfb3, Clip4, Il17rd, Slit3, Tgfb2, Spsb4, Tubb2b, Ltbp4, H2bc14, Grem1, Edn1, Nrg1, Aoc3,
Igf2, Adamts16, Metrn, Skida1, Trpm8, Bmpr1b, Nell2, Colec12, Ncam1, Samd5, Camk2n1, Fn1, Ano3, Zfp36l1, Sphk1, Adgrl3, Sycp2l, Syt17, Ccdc80, Sox6, Col3a1, Adamts9, Ppp1r13l, Amer2, Frem1,
Mef2c, Ddit4, Pdgfb, Dlc1, Cercam, Clec11a, H2aj, Meiob, Cldn1, Dct, Ctbs, Lratd1, Egr1, Arrdc3, Tbc1d30, Tagln, Parp16, Disp3, Chkb, Rspo3, Sox4, Gpr50, Dusp8, Pi15, Pcdh17,
Prex1, Naalad2, Lrrc56, Ndrg1, Pcdhga11, Pcdhb13, Ak4, Zfp3, Syt5, Kcnk10, Rimbp2, Nkd1, Rtn1, Lhb, Zic4, Rnf43, Grhl3, Stard9, Sox5, Pax7, Pcdhb7, Dync1i1, Pou3f2, Bnip3, Gpr173,
Cxxc4, Six3, Fgf8, Tbc1d9, Zfhx4, Efemp1, Cfap77, Plk2, Nid2, Leng8, Prtg, Mir100hg, Arhgef17, Dnm1, Tshz2, Prss23, Ier3, Rgmb, Arhgap24, Pcdhb3, Per3, Bche, Bco1, Ier5l, Pamr1,
Dennd1b, Snai2, Lsamp, Foxg1, Igfbp5, Ift140, Elfn1, Dmbx1, Syne1, Lamb1, Smad3, Wnt2b, Pcsk5, Slitrk6, H2bc21, Csrnp3, Amigo2, Pdgfc, Capn6, Sost, Pcdhgc4, Atp2b1, Frmd4b, Tspear, Fat4,
Nefl, Serpine1, Timp3, Malat1, Shc3, Colgalt2, Stox2, Ldha, Kdm3a, Cpe, Dmrta1, Unc5c, Gad1, Pax3, Ccnd1, Svep1, Pmel, Spock2, Reln, Lama1, Id4, Gpc2, Dbp, Vsx2, Dkk1,
Gas1, Elavl3, Flrt3, Rd3, Pappa, Uvssa, Spag17, Tenm2, Pde10a, Ccbe1, Gadd45b, Dmxl2, Cdk20, Plxnc1, Nr5a1, Rn7sk, Pcdhb17, Klhl35, Gabbr1, Gadd45a, Bbs5, Smpd1, Itprid2, Wdr17, Tfpi,
Fezf2, Bcl6, Etv5, Wnt5b, Myof, Elovl2, Nexmif, Tfap2a, Plce1, Hbegf, Adamts18, Rspo1, Sema3c, Fkbp9, Crot, Eya4, Slit1, Gbx2, Mitf, Phf1, Spry2, Mbnl2, Lef1, Gfra1, Ephb1,
Lypd1, Antxr2, Kcna1, Osbpl7, Cabp7, Rhpn1, Saxo4, Dock8, Odf2, Col4a6, Rhbdd2, Ildr2, F2rl2, Zbed6, Dipk1c, Pfkfb4, Dcx, Hpse2, Barhl1, Asxl3, Creb5, Hip1r, Rgl1, Dennd6b, Srgap3,
Mid1, Ppp1r3e, Irak2, Hsd17b14, Nog, Nos2, Ntn4, Sox9, Kank4, Slc2a3, Map2, St8sia2, Hmgcll1, Tppp3, Foxk1, Dmrt3, Adcyap1, Iqgap3, Ranbp2, Tfap2b, Sp140, Tmem132d, Ikzf2, Epha7, Cdh6,
Dmd, Pdlim7, Rbfox1, Smoc1, Tubb2a, Ptprf, Bmi1, Robo2, Emx2, Greb1, Tnfaip1, Mecom, Sox3, Aldh1a7, Csad, Prrx1, Megf6, Emx1, Efnb2, Mcam, Wls, Fabp7, Mxra8, Fos, Pcdhb18,
Palld, Rtn4rl1, Slc39a4, Wdr72, Tyrp1, Abca2, Ppfia4, Rbm20, Tspan18, Smpd3, Thbs3, Olfm3, Six6, Ndst4, Cyp2r1, Ripor1, Mafb, Ttll3, Drd4, Arid5b, Cemip2, Rnd3, Neat1, Rfx2, Senp7,
Zdhhc11, Yjefn3, Zbtb37, Slc2a1, Galnt10, Rasa4, Lmo3, Pik3r5, Myo15b, Hes5, Ankrd1, Tmem132b, Ssbp2, Mxd3, Lmx1a, Pla2g2a, Ccdc191, Arhgap15, Lix1, Enpp2, St18, Prelp, Prss53, Scube1, Ebf3,
Apold1, Col2a1, Uap1l1, Otx1, Gli3, Neurod4, Wdr27, Sorcs1, Spred2, Bmp7, Insm1, Osbpl6, Flnc, Gata3, Nav3, Igfbp2, Cdh20, Nhlh1, Dnah6, Tgfb1, Xdh, Gdf7, Ambn, Dio3os, Lhx2,
Fgf9, Acta1, Atp8b3, Pcdhb22, Sipa1l2, Mn1, Ssc5d, Ttc3, Hs6st2, Kifc3, C1qtnf6, Dll1, Ntn1, Rai1, Htr2c, Slc8a1, Man2a2, Epha2, Ntrk3, Crip1, Pcdhgb4, Scube3, Pmp22, Efemp2, Nr2f2,
Adamts6, Cntnap2, Rnf152, Fzd1, Sulf1, Rcn3, Tubb4b, Clec18a, Chrm3, Mdga1, Klk8, Efcab3, Fscn1, Prrt2, H2bc6, Bgn, Zeb2, Setbp1, Cdh10, Amotl2, Npy5r, Chtf18, Dlg4, Nnat, Zcchc12,
Pcdhb16, Rag1, Bst2, Col5a2, Izumo2, Erbb4, Wnt3, Eomes, Ccl2, Efhd1, Ncald, Wsb1, Mapk11, Tcim, P4ha2, Pcdha3, Rspo2, Lgals1, Ttc21a, Col27a1, Sorcs2, Celf3, Rftn2, Boc, Cfap91,
Klhdc8a, Aldh1a3, Dusp4, Kat2b, Gpc3, Dennd3, Ptprd, Cd82, Crtc1, Serpina5, Lama4, Gpc6, Cdon, Ppp1r3c, Heyl, H2bc12, Ttc34, Rhob, Trmt9b, Pkd1, Dmrta2, Macroh2a2, Actc1, Lgr5, Sp8,
Dusp6, Dclk2, Tnc, Adamts7, Gramd1c, Tpcn1, Ptprm, Dcc, Gpr85, Irs4, Ltbp2, Tagln3, Lfng, Sox1, Mzf1, S1pr1, Meis1, Aplnr, Hydin, Pde1c, Glis3, Micall2, Prr14, Plagl1, Cadm1,
Pcdhga12, Pdk1, Adgrg1, Arx, Chl1, Col8a1, Mst1, Rnpc3, Dlk1, Wasf3, Enc1, Fer1l4, Kcnc3, Tnrc18, Gria3, Sytl2, Pkm, Akap6, Ints3, Alpk2, Rtl1, Bahcc1, Rtl5, Prelid2, Nuak2,
Pla2g6, Lpar6, Scube2, Aplp1, Klf11, Mpped1, Msrb3, Meis3, Pax2, Pcdhgc3, Fbxl2, Bhlhe40, Spock1, Mab21l2, Bach2, Nr2f1, Spef2, Rdh10, Cotl1, Nefm, Kmt5a, Jag1, Phldb2, Gpm6a, Msx1,
Pcdh9, Fzd3, Clgn, Rin2, Ccdc92, Arhgap25, Tle4, Nipa1, Nrbp2, Kcnj13, Mob4, Col7a1, Tnni3k, Tsks, Septin5, Wdtc1, Tmem132c, Wnt10b, Anxa1, Arhgap29, S1pr3, Btg2, Map3k8, Jun, Itga5,
Prox1, Slc48a1, Nrcam, Arl4c, Fam107a, P4ha1, Angpt2, Pcdhb19, Tmprss9, Ankrd6, Crebrf, Efna5, Pth1r, Smtn, Cntnap3, Pou6f2, Sfrp2, Robo3, Vsnl1, Cbx4, Emx2os, Inpp4b, Fjx1, Lrp2, Eno3,
Kdm6b, Tktl1, Sox15, Pros1, Meis2, Cxcr4, Dach1, Col4a2, Fbn1, Prmt8, Pou3f3, Trh, Tpbg, Bmp4, Mapk15, Ifit1bl1, Ccng2, Prdm16, Elavl4, Cps1, Nrip1, Pnck, Tmsb15a, Rfx4, Slit2,
Efhc1, Arhgap10, Trim50, Elk4, Apcdd1, Lmntd2, Selenop, Ntrk2, Gask1b, Tmem132e, Vps13c, Igdcc3, Atg16l2, Nppb, Unc80, Lmo1, Serinc5, Sv2c, Smyd2, Togaram2, Sec31b, Plch2, Kdr, L3mbtl1, Fsip2,
Fbxl14, Stom, Parm1, Cdh2, Prss35, Hes1, Has2, Apba1, Ngfr, Plxna2, Ptx3, Filip1l, Ednra, Hey1, Tmem169, Wnt1, Dnhd1, Ark2c, Mllt6, Odc1, Nodal, Nedd9, Cntfr, Pnma2, Egf,
Spon1, Cd248, Nptxr, Lyst, Scrt1, Angpt1, Hhat, Cdh12, Fam171b, Cbx8, Pcdh19, Lrrc10b, Mnmip1, Smim24, Ebf2, Baiap3, Prkcg, Mustn1, Tom1l2, Padi3, Emp3, Lgi1, Zbtb16, Npy2r, Mvp,
Mamld1, Fbrs, Pgk1, Spag4, Cd47, Acta2, Slc16a3, Bmp5, Sgk2, Pax6, Pcdhgb6, Creld1, Sfi1, Lcat, Zic1, Pcdhgb7, Itpkb, Nid1, Lrrc4b, Nek6, Msx2, Svil, Cuedc1, Sun2, Csrp1,
Wnt8b, Nrxn3, Smad9, Fzd10, Nabp1, Gng11, Pan2, Col9a2, Magel2, Dact1, Commd3, Egr3, Lrrtm4, Pygo1, Mmrn1, Rps6ka3, Cntn6, Ftcd, Nbl1, Anp32b, Zfhx3, Whrn, Wnt3a, Tmeff2, Trib2,
Kif26b, Gper1, Ror2, Cdh8, Wnt7b, Sez6l, Azin2, Rax, Zeb1, Pou4f1, St6galnac5, Clvs1, Ephb3, Fam181a, H2bc15, Gucy1b1, Col11a1, Mfap3l, Ttc29, Nr2e1

Set: Genes Up-Regulated In hESCs After ATF7IP Knock Down GSE118088
Study: GSE118088
